# d-mannitol

Organism: Homo sapiens
Source: Harmonizome dataset LINCS L1000 CMAP Chemical Perturbation Consensus Signatures
Set type: small molecule perturbation
Association: gene-small molecule associations by differential expression of gene following small molecule perturbation
Measurement: gene expression by L1000 assay

Increased expression (2):
SSBP2, CYCS

Decreased expression (1):
HERC6
